Set: pirenperone-5274
Species: Homo sapiens
Database: Harmonizome dataset CMAP Signatures of Differentially Expressed Genes for Small Molecules
Set type: small molecule perturbation
Association: gene-small molecule associations by differential expression of gene following small molecule perturbation
Measurement: gene expression by microarray

Increased expression (99):
- ACVR1B (activin A receptor type 1B)
- ARHGEF10 (Rho guanine nucleotide exchange factor 10)
- ATF7IP (activating transcription factor 7 interacting protein)
- BGN (biglycan)
- C11orf16 (chromosome 11 open reading frame 16)
- C22orf46P (chromosome 22 open reading frame 46, pseudogene)
- CCL27 (C-C motif chemokine ligand 27)
- CCNJL (cyclin J like)
- CCR1 (C-C motif chemokine receptor 1)
- CD300A (CD300a molecule)
- CD52 (CD52 molecule)
- CD93 (CD93 molecule)
- CEACAM3 (CEA cell adhesion molecule 3)
- CHAC1 (ChaC glutathione specific gamma-glutamylcyclotransferase 1)
- CPA2 (carboxypeptidase A2)
- CTSF (cathepsin F)
- CYTH4 (cytohesin 4)
- DCAF15 (DDB1 and CUL4 associated factor 15)
- DOCK6 (dedicator of cytokinesis 6)
- DOK4 (docking protein 4)
- DTNB (dystrobrevin beta)
- DUSP9 (dual specificity phosphatase 9)
- DVL2 (dishevelled segment polarity protein 2)
- DYRK1A (dual specificity tyrosine phosphorylation regulated kinase 1A)
- EFR3B (EFR3 homolog B)
- ELAC2 (elaC ribonuclease Z 2)
- ENOX2 (ecto-NOX disulfide-thiol exchanger 2)
- EPHB2 (EPH receptor B2)
- FCN2 (ficolin 2)
- FGF22 (fibroblast growth factor 22)
- FOXG1 (forkhead box G1)
- FPR1 (formyl peptide receptor 1)
- FRS3 (fibroblast growth factor receptor substrate 3)
- GM2A (ganglioside GM2 activator)
- GNA15 (G protein subunit alpha 15)
- GSTT4 (glutathione S-transferase theta 4)
- GUCY2D (guanylate cyclase 2D, retinal)
- HDAC5 (histone deacetylase 5)
- HSF4 (heat shock transcription factor 4)
- IGFBP3 (insulin like growth factor binding protein 3)
- IKBKB (inhibitor of nuclear factor kappa B kinase subunit beta)
- IRF4 (interferon regulatory factor 4)
- ITGA3 (integrin subunit alpha 3)
- ITGB3 (integrin subunit beta 3)
- KALRN (kalirin RhoGEF kinase)
- KRT31 (keratin 31)
- KSR1 (kinase suppressor of ras 1)
- LAG3 (lymphocyte activating 3)
- LRCH4 (leucine rich repeats and calponin homology domain containing 4)
- MAN1A2 (mannosidase alpha class 1A member 2)
- MCAM (melanoma cell adhesion molecule)
- MED16 (mediator complex subunit 16)
- MEF2D (myocyte enhancer factor 2D)
- MFSD6 (major facilitator superfamily domain containing 6)
- MMP11 (matrix metallopeptidase 11)
- MST1 (macrophage stimulating 1)
- MYL4 (myosin light chain 4)
- NDN (necdin, MAGE family member)
- NELL2 (neural EGFL like 2)
- NFKBIB (NFKB inhibitor beta)
- NFX1 (nuclear transcription factor, X-box binding 1)
- PHF1 (PHD finger protein 1)
- PI3 (peptidase inhibitor 3)
- PICK1 (protein interacting with PRKCA 1)
- PID1 (phosphotyrosine interaction domain containing 1)
- PKNOX2 (PBX/knotted 1 homeobox 2)
- PLSCR3 (phospholipid scramblase 3)
- PML (PML nuclear body scaffold)
- PRKCB (protein kinase C beta)
- PVT1 (Pvt1 oncogene)
- PWAR5 (Prader Willi/Angelman region RNA 5)
- R3HDM1 (R3H domain containing 1)
- RBCK1 (RANBP2-type and C3HC4-type zinc finger containing 1)
- RDH16 (retinol dehydrogenase 16)
- RND2 (Rho family GTPase 2)
- SDC3 (syndecan 3)
- SETBP1 (SET binding protein 1)
- SFRP4 (secreted frizzled related protein 4)
- SNCAIP (synuclein alpha interacting protein)
- SNHG14 (small nucleolar RNA host gene 14)
- SOX21 (SRY-box transcription factor 21)
- SRGAP3 (SLIT-ROBO Rho GTPase activating protein 3)
- ST8SIA3 (ST8 alpha-N-acetyl-neuraminide alpha-2,8-sialyltransferase 3)
- TGFB2 (transforming growth factor beta 2)
- TMCC2 (transmembrane and coiled-coil domain family 2)
- TMLHE (trimethyllysine hydroxylase, epsilon)
- TNFAIP2 (TNF alpha induced protein 2)
- TNFSF4 (TNF superfamily member 4)
- TRIM10 (tripartite motif containing 10)
- TSPAN2 (tetraspanin 2)
- TTC39A (tetratricopeptide repeat domain 39A)
- TTLL5 (tubulin tyrosine ligase like 5)
- UNC119 (unc-119 lipid binding chaperone)
- UNC13A (unc-13 homolog A)
- VAMP2 (vesicle associated membrane protein 2)
- VPS13B (vacuolar protein sorting 13 homolog B)
- WFDC2 (WAP four-disulfide core domain 2)
- WIPI2 (WD repeat domain, phosphoinositide interacting 2)
- ZNF345 (zinc finger protein 345)

Decreased expression (98):
VIPR1, HSPA1L, KLRG1, OR1D2, PLD3, GPC3, METTL16, MFAP2, GRAMD1C, GCNT2, UPP1, ARRB1, SERPINA5, ZNF250, HDAC11, DEPDC5, PRR14L, NOL10, FBXO4, SPINK5, STARD5, NPM3, NLRX1, ZIC3, FUZ,
TRMT44, SRD5A3, ZNF484, PTPRS, FADS2, TRPV6, BRINP2, NIPAL2, SLC35C1, ZNF750, RAC3, LY86, TUBA3C, DYRK3, ASPHD1, STARD3, DAPP1, ZNF701, OR2B6, ITGA8, HYI, CFD, DDX31, LOC100286895, PDE12,
ETNK2, DRD1, GPRIN2, GNA14, STRA6, FKBP10, RASSF8, ODAD2, CPA4, SAYSD1, LGALS4, CA5BP1, TFF2, CLBA1, H2AC13, ZBTB44, NXPE3, SLC39A1, GABRR2, IL1RAPL2, TSC22D4, H2BC17, HOXC8, MAK, DOK1,
LZTS3, PLEKHA2, KIF5A, PRSS16, UCHL1, TENT5C, ETAA1, WDR62, S100A2, ZSWIM1, MAL, MAPK10, CRLF1, GSTA4, LHX6, SLC12A9, KANSL1L, KIAA0319L, OR2F1, HAMP, SECTM1, MMP3, RGS20
